Gene set: CPC013 MCF7 24H-s1053-10.0
Species: Homo sapiens
Database: Enrichr library LINCS L1000 Chem Pert
Set type: genes differentially expressed after treatment with a drug or compound
Resource: https://clue.io/

Up-regulated or higher (226):
ABCC3, ABCF2, ABCF3, ACAA2, ADAR, ADARB1, ADCK2, ADCYAP1, ADH5, AHCYL2, AKR7A2, AKT1, ALDH1A3, ALDH4A1, ALOX5AP, ALPK3, ANK1, ANKMY1, ANKRA2, ANXA2P1, ANXA2P2, AOX1, APBA1, APBB2, APIP,
APOE, APOF, APPBP2, ARHGAP11A, ARHGAP19, ARHGAP22, ARID4B, ASAP3, ASIC2, ATAD2, ATP2B1, ATP5MJ, ATP6V0E1, ATXN10, ATXN2L, AURKA, AVP, BAX, BBIP1, BCAT2, BIRC2, BRD3OS, CACNA1D, CACNA1F, CACNB2,
CACYBP, CALU, CAPG, CAPN1, CAPRIN1, CARD10, CCDC144A, CCL22, CCNA2, CD8B, CDKN2D, CEP68, CEP85, CFH, CGREF1, CLEC11A, CLEC16A, CLN3, CLN8, CLU, CMAS, COL1A1, COLGALT2, COPS7B, COPS8,
COPZ2, CORIN, CORO1A, COX5A, CPNE6, CREB1, CRISP1, CSF2RA, CTAGE11P, CTBP2, CXCR6, CYLC1, DDX31, DDX52, DENR, DHRS12, DHRS2, DICER1, DKFZP434A062, DKK3, DLEC1, DMTN, DNAJC16, DPM2, DPT,
DR1, DSG2, DST, DTX2, ECH1, EDA2R, EDEM3, EIF5B, EMC8, ENDOU, ENSA, EPHA3, EPS15L1, ETV2, FBXL12, FBXO24, FERMT2, FOXG1, FSHB, FSHR, GALR2, GBE1, GFAP, GHR, GNAI3,
GOLGA1, GP2, GPRASP3, GRK6, GRM1, GRN, GTF2H3, GULP1, H2AX, HAUS5, HAX1, HBB, HCG4B, HEG1, HIC2, HIGD1B, HMGXB4, HOXB8, ICAM3, IFT122, IGF1R, IGF2R, IGFBP1, IKBKB, IKZF4,
IL12A, IL27RA, IQGAP1, ISG20L2, KAT2B, KAT8, KCNA2, KCNA3, KCNAB1, KCTD14, KIFC3, KLK13, KNL1, L1CAM, LAMA1, LDB1, LIG3, LIMCH1, LINC00574, MIA2, MIF, MPC2, MRPL12, MTMR1, NOTCH1,
NOX4, NOX5, NPHP4, NPM1, NPR2, NPTN, NPTX1, NR3C1, NUP62, PID1, PIN1P1, PKLR, PKP3, PLS1, PLXNA1, PMM2, PPIG, PPIL2, PPP2R5B, PPP6R1, PRKCI, PRR14, PTGES, PTK2B, PTPRC,
RBM6, RGS5, RPL18, RRAGA, SHC1, SIRT3, SNX6, SPAG7, SRCAP, SYNGR3, SYTL2, TCF12, TCF4, TCP11L1, TDRD3, TGFBR2, TRIM2, UGDH, UGT8, XIST, ZC3H7B, ZSCAN18, ZSCAN2, ZSCAN5A, ZSWIM1,
ZWILCH

Down-regulated or lower (137):
- ABHD17A (abhydrolase domain containing 17A, depalmitoylase)
- ACTB (actin beta)
- ACTR5 (actin related protein 5)
- ADAM3A (ADAM metallopeptidase domain 3A (pseudogene))
- ADAM5 (ADAM metallopeptidase domain 5 (pseudogene))
- ADGRE3 (adhesion G protein-coupled receptor E3)
- AEBP1 (AE binding protein 1)
- AKAP13 (A-kinase anchoring protein 13)
- ALAD (aminolevulinate dehydratase)
- ALDOC (aldolase, fructose-bisphosphate C)
- ALX3 (ALX homeobox 3)
- AMD1 (adenosylmethionine decarboxylase 1)
- AMH (anti-Mullerian hormone)
- ANKHD1 (ankyrin repeat and KH domain containing 1)
- ANKRD2 (ankyrin repeat domain 2)
- ANKRD27 (ankyrin repeat domain 27)
- ANXA2 (annexin A2)
- ANXA3 (annexin A3)
- ANXA5 (annexin A5)
- ARAP2 (ArfGAP with RhoGAP domain, ankyrin repeat and PH domain 2)
- ARHGAP25 (Rho GTPase activating protein 25)
- ARHGAP26 (Rho GTPase activating protein 26)
- ARHGDIB (Rho GDP dissociation inhibitor beta)
- ARID4B (AT-rich interaction domain 4B)
- ARIH2 (ariadne RBR E3 ubiquitin protein ligase 2)
- ARL1 (ARF like GTPase 1)
- ARL6IP4 (ARF like GTPase 6 interacting protein 4)
- ARMC8 (armadillo repeat containing 8)
- ARRB2 (arrestin beta 2)
- ARSB (arylsulfatase B)
- ASB1 (ankyrin repeat and SOCS box containing 1)
- ASNS (asparagine synthetase (glutamine-hydrolyzing))
- ATG2B (autophagy related 2B)
- ATOX1 (antioxidant 1 copper chaperone)
- ATP2A3 (ATPase sarcoplasmic/endoplasmic reticulum Ca2+ transporting 3)
- ATP6V1D (ATPase H+ transporting V1 subunit D)
- ATRX (ATRX chromatin remodeler)
- AXL (AXL receptor tyrosine kinase)
- BCL6 (BCL6 transcription repressor)
- BCLAF1 (BCL2 associated transcription factor 1)
- BMP1 (bone morphogenetic protein 1)
- BMP7 (bone morphogenetic protein 7)
- C7 (complement C7)
- C8orf44 (chromosome 8 putative open reading frame 44)
- CACNG2 (calcium voltage-gated channel auxiliary subunit gamma 2)
- CAPN2 (calpain 2)
- CAPZB (capping actin protein of muscle Z-line subunit beta)
- CASP3 (caspase 3)
- CD3G (CD3 gamma subunit of T-cell receptor complex)
- CD4 (CD4 molecule)
- CDC14A (cell division cycle 14A)
- CDC42EP3 (CDC42 effector protein 3)
- CDH18 (cadherin 18)
- CDHR5 (cadherin related family member 5)
- CDKL5 (cyclin dependent kinase like 5)
- CDS1 (CDP-diacylglycerol synthase 1)
- CENPN (centromere protein N)
- CEP104 (centrosomal protein 104)
- CHD3 (chromodomain helicase DNA binding protein 3)
- CHRNA4 (cholinergic receptor nicotinic alpha 4 subunit)
- CLCA1 (chloride channel accessory 1)
- CNOT4 (CCR4-NOT transcription complex subunit 4)
- COA1 (cytochrome c oxidase assembly factor 1)
- CYB561D2 (cytochrome b561 family member D2)
- DAXX (death domain associated protein)
- DBN1 (drebrin 1)
- DCAF8 (DDB1 and CUL4 associated factor 8)
- DCAKD (dephospho-CoA kinase domain containing)
- DDOST (dolichyl-diphosphooligosaccharide--protein glycosyltransferase non-catalytic subunit)
- DEGS1 (delta 4-desaturase, sphingolipid 1)
- DHX16 (DEAH-box helicase 16)
- DNASE1L1 (deoxyribonuclease 1 like 1)
- DPP6 (dipeptidyl peptidase like 6)
- DSCC1 (DNA replication and sister chromatid cohesion 1)
- DSP (desmoplakin)
- DUSP4 (dual specificity phosphatase 4)
- EED (embryonic ectoderm development)
- EFCAB14 (EF-hand calcium binding domain 14)
- ELF5 (E74 like ETS transcription factor 5)
- ELK4 (ETS transcription factor ELK4)
- ELMO1 (engulfment and cell motility 1)
- FBLN2 (fibulin 2)
- FERMT2 (FERM domain containing kindlin 2)
- FGFR2 (fibroblast growth factor receptor 2)
- FOLH1 (folate hydrolase 1)
- FOXA2 (forkhead box A2)
- FUT2 (fucosyltransferase 2 (H blood group))
- GABRG2 (gamma-aminobutyric acid type A receptor subunit gamma2)
- GBP1 (guanylate binding protein 1)
- GFI1B (growth factor independent 1B transcriptional repressor)
- GK (glycerol kinase)
- GNPDA1 (glucosamine-6-phosphate deaminase 1)
- GPR161 (G protein-coupled receptor 161)
- GUCA2B (guanylate cyclase activator 2B)
- GUCY1A2 (guanylate cyclase 1 soluble subunit alpha 2)
- H2BC5 (H2B clustered histone 5)
- H2BC9 (H2B clustered histone 9)
- HAUS5 (HAUS augmin like complex subunit 5)
- HCG4 (HLA complex group 4)
- HINT1 (histidine triad nucleotide binding protein 1)
- HNRNPC (heterogeneous nuclear ribonucleoprotein C)
- HROB (homologous recombination factor with OB-fold)
- IARS2 (isoleucyl-tRNA synthetase 2, mitochondrial)
- IFNA2 (interferon alpha 2)
- JMJD6 (jumonji domain containing 6, arginine demethylase and lysine hydroxylase)
- KIFBP (kinesin family binding protein)
- LAGE3 (L antigen family member 3)
- LPGAT1 (lysophosphatidylglycerol acyltransferase 1)
- MNAT1 (MNAT1 component of CDK activating kinase)
- MOG (myelin oligodendrocyte glycoprotein)
- MRPL19 (mitochondrial ribosomal protein L19)
- MYL9 (myosin light chain 9)
- NUDT21 (nudix hydrolase 21)
- OXCT1 (3-oxoacid CoA-transferase 1)
- P2RY13 (purinergic receptor P2Y13)
- PAFAH1B3 (platelet activating factor acetylhydrolase 1b catalytic subunit 3)
- PCM1 (pericentriolar material 1)
- PIP4K2B (phosphatidylinositol-5-phosphate 4-kinase type 2 beta)
- PLOD3 (procollagen-lysine,2-oxoglutarate 5-dioxygenase 3)
- PRR15L (proline rich 15 like)
- PSME2 (proteasome activator subunit 2)
- RPN1 (ribophorin I)
- RPS6 (ribosomal protein S6)
- SACK1E (scaffolding CK1 anchoring protein E)
- SHB (SH2 domain containing adaptor protein B)
- SLC25A46 (solute carrier family 25 member 46)
- STAT5B (signal transducer and activator of transcription 5B)
- TGFBR2 (transforming growth factor beta receptor 2)
- TIMM17B (translocase of inner mitochondrial membrane 17B)
- TMCO1 (transmembrane and coiled-coil domains 1)
- TOP2A (DNA topoisomerase II alpha)
- TOX4 (TOX high mobility group box family member 4)
- TPD52L2 (TPD52 like 2)
- TRAM2 (translocation associated membrane protein 2)
- TRAPPC6A (trafficking protein particle complex subunit 6A)
- UBE3C (ubiquitin protein ligase E3C)
- ZC2HC1C (zinc finger C2HC-type containing 1C)
